Organism: Homo sapiens
Source: Enrichr library HDSigDB Human 2021
Set type: gene signatures collected for Huntington's disease research
Resource: https://www.hdinhd.org/

Genes (165):
PBX3, CNTN1, KCNIP4, CSMD1, NRXN1, C2CD5, STAG1, ERC2, LIMS1, APBA1, POLB, GALNT13, NBEAL1, CTNND2, NRG3, PRRC2B, ITSN2, GUCY1A1, RIMS2, NCAM2, MPP7, SPATA7, CDH2, GALNT1, BCAS3,
FRMPD4, WLS, GRIA1, LRP1B, NLK, PCSK2, HIPK3, PCDH9, SPARCL1, NRXN3, RBM5, TENM3, PPM1E, RLF, STK39, ANK3, NDRG4, KIRREL3, ARID5B, UBR5, DCC, EPB41L2, CELF2, DYM, ATP2C1,
PAN3, FRMD4A, DOCK6, CSMD3, MYO5A, PTPRD, SNTB1, WASF2, CADM2, ATP8A2, OGT, KIF5B, ST6GAL1, TTC14, SGCZ, DGKI, ANKHD1, ROBO1, ACBD5, CACNA1E, ANK2, IGF1R, RORA, EIF4G3, SETD5,
YPEL2, FGF14, SYNE1, PPP6R2, LRRTM4, CRTC3, FAM168B, SMG6, EHBP1, PHACTR1, GTF2I, RIMS1, GRM5, GRIK2, KCNMA1, MT-ATP6, FARP1, MT-ND4, LAMA2, LRRC4C, NRG1, HIP1, ITPR2, ANKRD12, NALCN,
RBFOX1, CNTN4, STXBP5L, ADGRL3, MARF1, GABRB2, GRINA, KCND2, ATXN10, ABI2, PPP3CA, UBN2, HMG20A, KCNQ5, ATRX, RBFOX2, TENM2, DLG2, KALRN, GRIN2A, CDH18, GRID2, PPP2R3A, ROBO2, IL1RAPL1,
ANO4, RGS7BP, DDIT4L, DAAM1, PTPN4, MED12L, AKT3, PCCA, MPPED2, CACNA1C, CD2AP, TOP1, RALYL, CDH8, ANKHD1-EIF4EBP3, CACNB2, DOCK4, FRY, RPRD1A, SYNRG, SERPINI1, ZEB1, AKAP6, NCOA2, NEGR1,
LARGE1, RAB12, U2SURP, CADM1, FOXP1, TANC2, ESYT2, EPHA6, GABRG3, NLGN1, SLC4A4, REPS1, SAMD12, NKAIN2, ZNF407

Set: Genes Up-Regulated In Mural Cells Of zQ175DN Vs WT PMID32681824
Study: PMID:32681824
